# CRCGN017_MCF10A.TP53.M_24H:E12

Organism: Homo sapiens
Source: Harmonizome dataset Carcinogenome Chemical Perturbation Carcinogenicity Signatures
Set type: small molecule perturbation
Association: gene-small molecule perturbation associations by differential expression of gene following small molecule perturbation
Measurement: gene expression by L1000 assay

endosulfan 11.22 um perturbation at 24 h in MCF10A.TP53.M (Carcinogenome)

Increased expression (9):
- ST3GAL5 (ST3 beta-galactoside alpha-2,3-sialyltransferase 5)
- USP7 (ubiquitin specific peptidase 7)
- CTNNAL1 (catenin alpha like 1)
- DHRS2 (dehydrogenase/reductase 2)
- CXCL2 (C-X-C motif chemokine ligand 2)
- HMGA2 (high mobility group AT-hook 2)
- HOXA5 (homeobox A5)
- GATA3 (GATA binding protein 3)
- CAB39 (calcium binding protein 39)

Decreased expression (22):
MSMO1 DECR1 HMGCS1 RNF167 COG4 HMGCR TUBB6 CCNB1 NT5DC2 NSDHL PRR15L INSIG1 MVD CYP2J2 MB DHCR24 ALDOC UPB1 IRF9 KRT4 HSPB3 RDH16
